Organism: Homo sapiens
Source: Enrichr library Old CMAP
Set type: genes differentially expressed after treatment with a drug or compound
Resource: http://www.broadinstitute.org/cmap/

Up-regulated or higher (100):
AAGAB ACACB ADD2 AGPAT2 AHNAK AIPL1 ATAT1 BGN C2CD2L C3 CASP2 CCL22 CENPO CHRNG CLEC3B CR1 CTNS CTSZ DOCK5 DYM FCAR FCMR FH FNDC3A FTCD
GFER GJA4 GM2A GSTA1 H1-5 HFE HHAT IL16 IMPG2 INPP5B ITGAX JMJD6 KCTD12 KERA KLHL35 KRT19P2 LIFR LILRB3 LOC100290557 LOC390940 LOC440895 LRCH4 MCAM MEAK7 MORN1
MUC3B N4BP2L2-IT2 NEU3 NF1 NPFF NPPA NR2E3 NR4A3 OAS2 OR7E24 PAMR1 PDE4C PDHA2 PDLIM4 PKLR PLAAT2 PLCD1 PLK3 PRDX2 PTGIS PTH1R RBFOX2 RGS4 RNF126P1 RNF185
RSPH14 S100A8 SAP30L-AS1 SCNN1A SH2D3A SLC17A4 SLC7A8 SPEG SPTAN1 SULT1B1 TAP2 TFR2 TGM2 TRIO TSC22D2 TTYH1 UNC5B VCAN VWA7 WIPF1 ZER1 ZKSCAN3 ZNF154 ZNF384 ZNF639

Down-regulated or lower (100):
- CHST10 (carbohydrate sulfotransferase 10)
- SPTBN5 (spectrin beta, non-erythrocytic 5)
- SAA3P (serum amyloid A3, pseudogene)
- TRMT9B (tRNA methyltransferase 9B (putative))
- GALNT12 (polypeptide N-acetylgalactosaminyltransferase 12)
- H3C1 (H3 clustered histone 1)
- ZNF205 (zinc finger protein 205)
- PTPN14 (protein tyrosine phosphatase non-receptor type 14)
- SPRR1B (small proline rich protein 1B)
- CA9 (carbonic anhydrase 9)
- ARHGEF1 (Rho guanine nucleotide exchange factor 1)
- BDKRB2 (bradykinin receptor B2)
- PDE12 (phosphodiesterase 12)
- RAB3IL1 (RAB3A interacting protein like 1)
- CDH18 (cadherin 18)
- HSF4 (heat shock transcription factor 4)
- GK3 (glycerol kinase 3)
- KLF8 (KLF transcription factor 8)
- TM4SF5 (transmembrane 4 L six family member 5)
- ZNF343 (zinc finger protein 343)
- TOR4A (torsin family 4 member A)
- ZNF613 (zinc finger protein 613)
- CILP (cartilage intermediate layer protein)
- HOXB3 (homeobox B3)
- ZNF862 (zinc finger protein 862)
- TUBB1 (tubulin beta 1 class VI)
- CHRNA9 (cholinergic receptor nicotinic alpha 9 subunit)
- CRIP1 (cysteine rich protein 1)
- RFPL3 (ret finger protein like 3)
- ABHD17B (abhydrolase domain containing 17B, depalmitoylase)
- KCNA3 (potassium voltage-gated channel subfamily A member 3)
- MYO1F (myosin IF)
- ZNF574 (zinc finger protein 574)
- DNAAF2 (dynein axonemal assembly factor 2)
- A4GALT (alpha 1,4-galactosyltransferase (P1PK blood group))
- PARD6A (par-6 family cell polarity regulator alpha)
- YY2 (YY2 transcription factor)
- SPTA1 (spectrin alpha, erythrocytic 1)
- ZNF276 (zinc finger protein 276)
- CSGALNACT1 (chondroitin sulfate N-acetylgalactosaminyltransferase 1)
- HSD17B3 (hydroxysteroid 17-beta dehydrogenase 3)
- KLF13 (KLF transcription factor 13)
- ADCY7 (adenylate cyclase 7)
- SEC14L5 (SEC14 like lipid binding 5)
- SLC10A1 (solute carrier family 10 member 1)
- HDAC7 (histone deacetylase 7)
- GJD2 (gap junction protein delta 2)
- WNT8B (Wnt family member 8B)
- HDAC5 (histone deacetylase 5)
- ARC (activity regulated cytoskeleton associated protein)
- GRIP2 (glutamate receptor interacting protein 2)
- BET1L (Bet1 golgi vesicular membrane trafficking protein like)
- MS4A5 (membrane spanning 4-domains A5)
- CARD9 (caspase recruitment domain family member 9)
- GOLGA2P5 (GOLGA2 pseudogene 5)
- UGT8 (UDP glycosyltransferase 8)
- AOC3 (amine oxidase copper containing 3)
- RBFOX1 (RNA binding fox-1 homolog 1)
- STARD3 (StAR related lipid transfer domain containing 3)
- RELB (RELB proto-oncogene, NF-kB subunit)
- PLEKHS1 (pleckstrin homology domain containing S1)
- DLK2 (delta like non-canonical Notch ligand 2)
- FOXN2 (forkhead box N2)
- HEXA-AS1 (HEXA antisense RNA 1)
- QPCT (glutaminyl-peptide cyclotransferase)
- POM121 (POM121 transmembrane nucleoporin)
- SLC6A11 (solute carrier family 6 member 11)
- SPON2 (spondin 2)
- PCDHGA11 (protocadherin gamma subfamily A, 11)
- NFKBIL1 (NFKB inhibitor like 1)
- PRDM12 (PR/SET domain 12)
- ACYP1 (acylphosphatase 1)
- MGC5566
- MUC3A (mucin 3A, cell surface associated)
- C1orf21 (chromosome 1 open reading frame 21)
- POPDC3 (popeye domain cAMP effector 3)
- PGPEP1 (pyroglutamyl-peptidase I)
- OGFRL1 (opioid growth factor receptor like 1)
- TMEM45A (transmembrane protein 45A)
- FRMD1 (FERM domain containing 1)
- MAP2 (microtubule associated protein 2)
- TYRP1 (tyrosinase related protein 1)
- SERPINA7 (serpin family A member 7)
- POM121L2 (POM121 transmembrane nucleoporin like 2)
- SYNC (syncoilin, intermediate filament protein)
- PC (pyruvate carboxylase)
- APLP1 (amyloid beta precursor like protein 1)
- DNASE1L2 (deoxyribonuclease 1 like 2)
- UPP1 (uridine phosphorylase 1)
- PYHIN1 (pyrin and HIN domain family member 1)
- H3C2 (H3 clustered histone 2)
- TCTN2 (tectonic family member 2)
- SEMA3G (semaphorin 3G)
- FGF23 (fibroblast growth factor 23)
- CT62 (cancer/testis associated 62)
- SDC3 (syndecan 3)
- ACBD4 (acyl-CoA binding domain containing 4)
- ATF7 (activating transcription factor 7)
- DNAAF11 (dynein axonemal assembly factor 11)
- PALM (paralemmin)

Gene list: orlistat-6415
